Organism: Homo sapiens
Source: Harmonizome dataset Tahoe Therapeutics Tahoe 100M Perturbation Atlas
Set type: drug perturbation
Association: gene-drug perturbation associations by differential expression of gene following drug perturbation
Measurement: gene expression by RNA-seq

Increased expression (99):
PTMA, FLNB, CTNNA1, NLGN1, AKAP9, RPS6, S100A6, HSP90B1, HSP90AB1, EIF1, KTN1, TRIO, ITGB1, DDX1, FTL, LAMB3, DST, IQGAP1, PDE4D, RPL37A, MED13L, NPM1, GBE1, HSP90AA1, NFAT5,
LUC7L3, RPS3, WAC, NRG1, TXNRD1, PLEKHA5, TMSB10, CD55, GRB10, BNIP3L, ATXN1, LRRFIP1, HMGA1, PCBP2, RPS19, EZR, SRRM2, HIVEP2, CAMSAP2, PSD3, MAP3K2, MTHFD1L, EGR1, RPL23, MATR3,
TSC22D2, CDH11, HNRNPA1, NAP1L1, NACA, MYOF, KLF6, EEF2, CSDE1, RPL8, P4HA1, CD46, EXOC6B, RNF145, MAP4, ZFAND3, AKAP13, MINDY2, THOC2, SLC7A11, SMYD3, BAZ2A, RTN4, GPRC5A, FNDC3A,
NDRG1, TTC3, TPM3, MARK3, LMO7, AKAP12, POMP, SPAG9, PDE8A, IGF2BP2, LPP, FNDC3B, HNRNPD, MKLN1, KDM3A, DDIT4, SND1, RCOR1, HSPA9, ASH1L, DOCK4, JARID2, TAF1D, BMPR2

Decreased expression (95):
GAPDH, FN1, TPT1, EGFR, HDLBP, B2M, ERO1A, CALR, EXT1, UBE2D3, MCL1, TBC1D22A, PTPN12, RBPJ, GPATCH2L, VIM, RBM25, ACTN4, COG5, VCL, PHLDA1, PSME4, GOLGA4, DCBLD2, AGO2,
ZSWIM6, MYO1E, KMT2C, MT2A, ERC1, NFKB1, TMEM123, PTBP3, ANKRD17, CD44, CAPZA2, CRIM1, EFNA5, DYNC1H1, TNRC6A, PDE10A, MGAT5, UBE2H, PABPC1, KYNU, DSCAM, PRRC2C, PICALM, EIF4G2, EEF1A1,
TAX1BP1, LRPPRC, MAP7, RPL26, ANXA2, HMGA2, MYCBP2, RAB1A, HNRNPA3, NUP58, IMMP2L, AGAP1, CELF1, ZNF292, HNRNPA2B1, YWHAZ, GARS1, ATP2B1, SMURF1, ASPH, ENO1, EPS8, SON, RPS6KA3, ERRFI1,
CCT8, PDLIM5, NALF1, NAMPT, HNRNPU, COL5A2, SRSF11, PLCB1, LAMC2, AHNAK, ZFP36L1, CCNY, MAML3, DYRK1A, SF1, TARS1, RPL7, BIRC6, RPL4, RAB10

Set: Pitavastatin (Calcium)_NCI-H596
Pitavastatin (Calcium) perturbation in NCI-H596 cell line (Tahoe Therapeutics)
